Set: vitexin-2810
Species: Homo sapiens
Database: Harmonizome dataset CMAP Signatures of Differentially Expressed Genes for Small Molecules
Set type: small molecule perturbation
Association: gene-small molecule associations by differential expression of gene following small molecule perturbation
Measurement: gene expression by microarray

Increased expression (99):
- ALCAM (activated leukocyte cell adhesion molecule)
- AMPD3 (adenosine monophosphate deaminase 3)
- ANKRD2 (ankyrin repeat domain 2)
- APAF1 (apoptotic peptidase activating factor 1)
- ARHGDIB (Rho GDP dissociation inhibitor beta)
- ARL3 (ARF like GTPase 3)
- ARVCF (ARVCF delta catenin family member)
- BCL3 (BCL3 transcription coactivator)
- BLTP1 (bridge-like lipid transfer protein family member 1)
- C3AR1 (complement C3a receptor 1)
- CABIN1 (calcineurin binding protein 1)
- CACNA1I (calcium voltage-gated channel subunit alpha1 I)
- CAVIN1 (caveolae associated protein 1)
- CBFA2T2 (CBFA2/RUNX1 partner transcriptional co-repressor 2)
- CCDC40 (coiled-coil domain 40 molecular ruler complex subunit)
- CCNO (cyclin O)
- CD34 (CD34 molecule)
- CTSF (cathepsin F)
- CYP1A1 (cytochrome P450 family 1 subfamily A member 1)
- CYP1B1 (cytochrome P450 family 1 subfamily B member 1)
- DGCR2 (DiGeorge syndrome critical region gene 2)
- DMTN (dematin actin binding protein)
- DNAH17 (dynein axonemal heavy chain 17)
- DNAJA4 (DnaJ heat shock protein family (Hsp40) member A4)
- DUSP13B (dual specificity phosphatase 13B)
- EDIL3 (EGF like and discoidin domains 3)
- ERN2 (endoplasmic reticulum to nucleus signaling 2)
- FUT9 (fucosyltransferase 9)
- GLRA1 (glycine receptor alpha 1)
- GNAT2 (G protein subunit alpha transducin 2)
- GPR21 (G protein-coupled receptor 21)
- GSN (gelsolin)
- GULP1 (GULP PTB domain containing engulfment adaptor 1)
- H4C5 (H4 clustered histone 5)
- HOXC4 (homeobox C4)
- HS3ST2 (heparan sulfate-glucosamine 3-sulfotransferase 2)
- HS6ST1 (heparan sulfate 6-O-sulfotransferase 1)
- JAM3 (junctional adhesion molecule 3)
- KAT6A (lysine acetyltransferase 6A)
- KAZALD1 (Kazal type serine peptidase inhibitor domain 1)
- KCNJ15 (potassium inwardly rectifying channel subfamily J member 15)
- KCNN1 (potassium calcium-activated channel subfamily N member 1)
- KCNQ3 (potassium voltage-gated channel subfamily Q member 3)
- KREMEN2 (kringle containing transmembrane protein 2)
- LAMP1 (lysosome associated membrane protein 1)
- LAT2 (linker for activation of T cells family member 2)
- LOC647070
- LRRC8B (leucine rich repeat containing 8 VRAC subunit B)
- LYZL6 (lysozyme like 6)
- MASP2 (MBL associated serine protease 2)
- MMP11 (matrix metallopeptidase 11)
- MTOR (mechanistic target of rapamycin kinase)
- MVP (major vault protein)
- NIPSNAP3B (nipsnap homolog 3B)
- NKX3-1 (NK3 homeobox 1)
- NPHP1 (nephrocystin 1)
- NR2F1 (nuclear receptor subfamily 2 group F member 1)
- NR4A1 (nuclear receptor subfamily 4 group A member 1)
- NTF3 (neurotrophin 3)
- NXPH4 (neurexophilin 4)
- PAPPA (pappalysin 1)
- PEX3 (peroxisomal biogenesis factor 3)
- PLAT (plasminogen activator, tissue type)
- PRDM2 (PR/SET domain 2)
- PRKAA2 (protein kinase AMP-activated catalytic subunit alpha 2)
- PRSS53 (serine protease 53)
- RAB11FIP2 (RAB11 family interacting protein 2)
- RAB33A (RAB33A, member RAS oncogene family)
- RALGPS2 (Ral GEF with PH domain and SH3 binding motif 2)
- RBM3 (RNA binding motif protein 3)
- RETN (resistin)
- RPL35A (ribosomal protein L35a)
- RPS6KA2 (ribosomal protein S6 kinase A2)
- S100A9 (S100 calcium binding protein A9)
- SCN1B (sodium voltage-gated channel beta subunit 1)
- SEMA3B (semaphorin 3B)
- SERHL2 (serine hydrolase like 2)
- SLC67A1-AS (SLC67A1 antisense RNA)
- SSX3 (SSX family member 3)
- STARD3 (StAR related lipid transfer domain containing 3)
- STUM (stum, mechanosensory transduction mediator homolog)
- TCF20 (transcription factor 20)
- TENT5C (terminal nucleotidyltransferase 5C)
- TIMM8A (translocase of inner mitochondrial membrane 8A)
- TMEM144 (transmembrane protein 144)
- TMEM63A (transmembrane protein 63A)
- TNKS (tankyrase)
- TREM2 (triggering receptor expressed on myeloid cells 2)
- TRIO (trio Rho guanine nucleotide exchange factor)
- TSC22D4 (TSC22 domain family member 4)
- UTRN (utrophin)
- VAC14 (VAC14 component of PIKFYVE complex)
- VCL (vinculin)
- VPS13B (vacuolar protein sorting 13 homolog B)
- VPS9D1 (VPS9 domain containing 1)
- WDR62 (WD repeat domain 62)
- ZNF528 (zinc finger protein 528)
- ZNF589 (zinc finger protein 589)
- ZNF76 (zinc finger protein 76)

Decreased expression (99):
ABCA12, ALPK1, ANKRD36, ARSB, C14orf93, C19orf73, CCNT1, CENPO, CHAC1, CLDN15, CNNM4, CWC25, DBF4B, DBNDD1, DGAT1, EMSY, EPHX2, ERCC6, ETAA1, EYA2, FAM169A, FAM53B, FHIP2B, FHOD1, FSCN1,
FSTL3, GABRB2, GAMT, GNB1L, H1-3, HECTD3, HOXC11, IFNAR1, INF2, IRF7, ITPKB, KCNK15, KLC2, KLF11, KPTN, LAMB2, LHPP, LRRC49, LZTR1, MC1R, MCOLN3, MED24, MINDY3, MMP15, MRM1,
MRPL2, MTHFS, MUL1, MYL12A, NECAB3, NIPSNAP2, NPY1R, PADI2, PAQR6, PCDHA6, PEX26, PGAP1, PIGQ, PIGZ, PIM1, PLA2G10, PLCG1, PLD2, PMCH, PPT2, PRPH, PTPRE, RPH3AL, RPS6KA4, SCAI,
SCAMP4, SEC61A2, SFT2D2, SHB, SIGIRR, SLC38A12, SMA4, SMIM14, SPINK4, TCTA, TEP1, TGFBRAP1, TMEM62, TNS2, TRAIP, TTBK2, UGGT2, UNC119, VPS50, WDR91, ZC3H12A, ZCWPW1, ZNF639, ZNF862
